Organism: Homo sapiens
Source: Harmonizome dataset Tahoe Therapeutics Tahoe 100M Perturbation Atlas
Set type: drug perturbation
Association: gene-drug perturbation associations by differential expression of gene following drug perturbation
Measurement: gene expression by RNA-seq

Increased expression (100):
- PABPC1 (poly(A) binding protein cytoplasmic 1)
- ACTG1 (actin gamma 1)
- SRRM2 (serine/arginine repetitive matrix 2)
- LOC112694756 (uncharaterized LOC112694756)
- RBPJ (recombination signal binding protein for immunoglobulin kappa J region)
- KCNK1 (potassium two pore domain channel subfamily K member 1)
- KTN1 (kinectin 1)
- AKAP9 (A-kinase anchoring protein 9)
- KDM7A (lysine demethylase 7A)
- GOLGA4 (golgin A4)
- EEF2 (eukaryotic translation elongation factor 2)
- UBA6 (ubiquitin like modifier activating enzyme 6)
- ERO1A (endoplasmic reticulum oxidoreductase 1 alpha)
- TMBIM6 (transmembrane BAX inhibitor motif containing 6)
- PTPN12 (protein tyrosine phosphatase non-receptor type 12)
- RACK1 (receptor for activated C kinase 1)
- HLA-C (major histocompatibility complex, class I, C)
- TXNRD1 (thioredoxin reductase 1)
- HSPA8 (heat shock protein family A (Hsp70) member 8)
- CHD1 (chromodomain helicase DNA binding protein 1)
- GDF15 (growth differentiation factor 15)
- DDIT4 (DNA damage inducible transcript 4)
- GFPT1 (glutamine--fructose-6-phosphate transaminase 1)
- FTH1 (ferritin heavy chain 1)
- CYP2S1 (cytochrome P450 family 2 subfamily S member 1)
- CLINT1 (clathrin interactor 1)
- SF3B1 (splicing factor 3b subunit 1)
- TRIM31 (tripartite motif containing 31)
- RNF19A (ring finger protein 19A, RBR E3 ubiquitin protein ligase)
- TTC3 (tetratricopeptide repeat domain 3)
- ARRDC3 (arrestin domain containing 3)
- ABHD2 (abhydrolase domain containing 2, acylglycerol lipase)
- BRD2 (bromodomain containing 2)
- PRRC2C (proline rich coiled-coil 2C)
- ESYT2 (extended synaptotagmin 2)
- RNF145 (ring finger protein 145)
- POTEF (POTE ankyrin domain family member F)
- NDRG1 (N-myc downstream regulated 1)
- ELF3 (E74 like ETS transcription factor 3)
- TOP2A (DNA topoisomerase II alpha)
- LRRC1 (leucine rich repeat containing 1)
- TMEM165 (transmembrane protein 165)
- FOXO1 (forkhead box O1)
- GALNT3 (polypeptide N-acetylgalactosaminyltransferase 3)
- VDAC1 (voltage dependent anion channel 1)
- TMF1 (TATA element modulatory factor 1)
- PIK3C2A (phosphatidylinositol-4-phosphate 3-kinase catalytic subunit type 2 alpha)
- FERMT1 (FERM domain containing kindlin 1)
- RPS3 (ribosomal protein S3)
- RAB6A (RAB6A, member RAS oncogene family)
- MLEC (malectin)
- SLC25A6 (solute carrier family 25 member 6)
- PTEN (phosphatase and tensin homolog)
- ESRP1 (epithelial splicing regulatory protein 1)
- PCM1 (pericentriolar material 1)
- CXADR (CXADR cell adhesion molecule)
- CSNK1G3 (casein kinase 1 gamma 3)
- SREK1 (splicing regulatory glutamic acid and lysine rich protein 1)
- TAX1BP1 (Tax1 binding protein 1)
- CBX3 (chromobox 3)
- TAF1D (TATA-box binding protein associated factor, RNA polymerase I subunit D)
- RBM26 (RNA binding motif protein 26)
- ITGA2 (integrin subunit alpha 2)
- EIF1 (eukaryotic translation initiation factor 1)
- MINDY2 (MINDY lysine 48 deubiquitinase 2)
- MDM2 (MDM2 proto-oncogene)
- ACBD3 (acyl-CoA binding domain containing 3)
- JMY (junction mediating and regulatory protein, p53 cofactor)
- PNISR (PNN interacting serine and arginine rich protein)
- SLC25A5 (solute carrier family 25 member 5)
- PCBP2 (poly(rC) binding protein 2)
- CLTC (clathrin heavy chain)
- CIB1 (calcium and integrin binding 1)
- SMC4 (structural maintenance of chromosomes 4)
- PDZD8 (PDZ domain containing 8)
- UBE3A (ubiquitin protein ligase E3A)
- KHDRBS1 (KH RNA binding domain containing, signal transduction associated 1)
- ITGB4 (integrin subunit beta 4)
- XPO1 (exportin 1)
- LRP6 (LDL receptor related protein 6)
- EIF2S2 (eukaryotic translation initiation factor 2 subunit beta)
- SEC23A (SEC23 homolog A, COPII component)
- SLK (STE20 like kinase)
- CENPF (centromere protein F)
- MKI67 (marker of proliferation Ki-67)
- CCNC (cyclin C)
- EEA1 (early endosome antigen 1)
- RB1CC1 (RB1 inducible coiled-coil 1)
- TNS4 (tensin 4)
- TMED2 (transmembrane p24 trafficking protein 2)
- RTN4 (reticulon 4)
- MINK1 (misshapen like kinase 1)
- FAT1 (FAT atypical cadherin 1)
- ERBIN (erbb2 interacting protein)
- NKTR (natural killer cell triggering receptor)
- RFX7 (regulatory factor X7)
- DSCAM (DS cell adhesion molecule)
- DEK (DEK proto-oncogene)
- CD47 (CD47 molecule)
- TMEM87A (transmembrane protein 87A)

Decreased expression (100):
- LMO7 (LIM domain 7)
- TPT1 (tumor protein, translationally-controlled 1)
- MYO1E (myosin IE)
- CD55 (CD55 molecule (Cromer blood group))
- PDE4D (phosphodiesterase 4D)
- ZSWIM6 (zinc finger SWIM-type containing 6)
- GMDS (GDP-mannose 4,6-dehydratase)
- HNRNPA2B1 (heterogeneous nuclear ribonucleoprotein A2/B1)
- INTS6 (integrator complex subunit 6)
- SLCO1B3-SLCO1B7 (SLCO1B3-SLCO1B7 readthrough)
- THSD4 (thrombospondin type 1 domain containing 4)
- HSPA5 (heat shock protein family A (Hsp70) member 5)
- IMMP2L (inner mitochondrial membrane peptidase subunit 2)
- GPRC5A (G protein-coupled receptor class C group 5 member A)
- ARIH1 (ariadne RBR E3 ubiquitin protein ligase 1)
- PTPRB (protein tyrosine phosphatase receptor type B)
- PTPRK (protein tyrosine phosphatase receptor type K)
- HSP90AA1 (heat shock protein 90 alpha family class A member 1)
- KRT8 (keratin 8)
- FRMD5 (FERM domain containing 5)
- EXT1 (exostosin glycosyltransferase 1)
- CCSER1 (coiled-coil serine rich protein 1)
- VCL (vinculin)
- CATSPERB (catsper channel auxiliary subunit beta)
- CUX1 (cut like homeobox 1)
- IL1RAPL1 (interleukin 1 receptor accessory protein like 1)
- ANXA2 (annexin A2)
- CTNNA1 (catenin alpha 1)
- GAPDH (glyceraldehyde-3-phosphate dehydrogenase)
- SP100 (SP100 nuclear body protein)
- MSI2 (musashi RNA binding protein 2)
- SPINK13 (serine peptidase inhibitor Kazal type 13)
- SERINC5 (serine incorporator 5)
- HSP90B1 (heat shock protein 90 beta family member 1)
- LPP (LIM domain containing preferred translocation partner in lipoma)
- AGAP1 (ArfGAP with GTPase domain, ankyrin repeat and PH domain 1)
- RPS24 (ribosomal protein S24)
- RPS12 (ribosomal protein S12)
- TMSB10 (thymosin beta 10)
- ACTN4 (actinin alpha 4)
- FNDC3B (fibronectin type III domain containing 3B)
- FBXO11 (F-box protein 11)
- PTMA (prothymosin alpha)
- RPL4 (ribosomal protein L4)
- MYO5B (myosin VB)
- CTBP2 (C-terminal binding protein 2)
- PDLIM5 (PDZ and LIM domain 5)
- RPL34 (ribosomal protein L34)
- PPP3CA (protein phosphatase 3 catalytic subunit alpha)
- IFRD1 (interferon related developmental regulator 1)
- TAS2R14 (taste 2 receptor member 14)
- RPS6 (ribosomal protein S6)
- DENND1A (DENN domain containing 1A)
- PKM (pyruvate kinase M1/2)
- FUS (FUS DNA/RNA binding protein)
- DNAJA1 (DnaJ heat shock protein family (Hsp40) member A1)
- LRRC23 (leucine rich repeat containing 23)
- VTI1A (vesicle transport through interaction with t-SNAREs 1A)
- MCU (mitochondrial calcium uniporter)
- ZC3HAV1 (zinc finger CCCH-type containing, antiviral 1)
- RABGAP1L (RAB GTPase activating protein 1 like)
- RAD51B (RAD51 paralog B)
- RIMKLB (ribosomal modification protein rimK like family member B)
- MYH14 (myosin heavy chain 14)
- SLC5A3 (solute carrier family 5 member 3)
- EXOC4 (exocyst complex component 4)
- OXSR1 (oxidative stress responsive kinase 1)
- NAB1 (NGFI-A binding protein 1)
- SLC12A2 (solute carrier family 12 member 2)
- OGDH (oxoglutarate dehydrogenase)
- AOPEP (aminopeptidase O (putative))
- UBAP2 (ubiquitin associated protein 2)
- RPS23 (ribosomal protein S23)
- PALLD (palladin, cytoskeletal associated protein)
- CANX (calnexin)
- NABP1 (nucleic acid binding protein 1)
- UBE2E2 (ubiquitin conjugating enzyme E2 E2)
- ZCCHC7 (zinc finger CCHC-type containing 7)
- ITPRID2 (ITPR interacting domain containing 2)
- FHIT (fragile histidine triad diadenosine triphosphatase)
- RPL26 (ribosomal protein L26)
- PSD3 (pleckstrin and Sec7 domain containing 3)
- LRPPRC (leucine rich pentatricopeptide repeat containing)
- RPS25 (ribosomal protein S25)
- SLC9A1 (solute carrier family 9 member A1)
- STAT1 (signal transducer and activator of transcription 1)
- ERC1 (ELKS/RAB6-interacting/CAST family member 1)
- IGF1R (insulin like growth factor 1 receptor)
- RPLP2 (ribosomal protein lateral stalk subunit P2)
- RPS17 (ribosomal protein S17)
- AHNAK (AHNAK nucleoprotein)
- RPL23 (ribosomal protein L23)
- CLIC5 (CLIC family member 5)
- PATJ (PATJ crumbs cell polarity complex component)
- MAGI3 (membrane associated guanylate kinase, WW and PDZ domain containing 3)
- PARP14 (poly(ADP-ribose) polymerase family member 14)
- RABGEF1 (RAB guanine nucleotide exchange factor 1)
- RPLP1 (ribosomal protein lateral stalk subunit P1)
- SPON1 (spondin 1)
- BRIP1 (BRCA1 interacting DNA helicase 1)

Gene set: Elagolix sodium_LoVo
Elagolix sodium perturbation in LoVo cell line (Tahoe Therapeutics)
